Organism: Homo sapiens
Source: Enrichr library LINCS L1000 CRISPR KO Consensus Sigs
Set type: genes differentially expressed after knockdown, knockout, mutation or overexpression of the named gene
Resource: https://maayanlab.cloud/sigcom-lincs/#/Download

Up-regulated or higher (246):
DHRS2 TCN1 MBOAT7 PPP1R1A TNNC2 S100P SRC MICAL1 NPIPA1 ZDHHC6 DDX21 ANXA10 TRIP6 ADAMTS5 TNFRSF10B TCTA MLXIP WDR6 MAPKAPK2 ZC3H11A INPPL1 ECM1 NUCB1 GYS1 POSTN
MIA SOX11 GAB2 EIF4H STAT6 HOMER2 CAPN3 MYBPC2 CDK18 DNAJA3 MTCL1 SNRNP70 DKC1 GALNT14 REEP1 ALDH2 SPRR2B EEF1A2 NHERF1 RHOD EPS8L2 AMOTL2 PLK2 SEMA4D CRNN
CLIC3 PXDN DENND5A DNMT1 CKM TTN MPRIP RBM47 DYNC1H1 STC2 CRCT1 S100A4 HSPA4L SLIT2 THBS4 PFKM P3H2 ITGA6 PILRB GAL CD151 LAMB1 TMPRSS11E TNNI2 CA12
OGT SLURP1 TACC2 TRIM16 KLHL41 DZIP1 DLC1 EIF3A PLCB4 RETREG1 CAPNS1 CTSZ TENT5A CAND2 RHBDF1 SFRP1 CALCA CRYAB HSPB8 ACTN4 SETBP1 BCAP31 TGM1 RHCG UBL3
FAM50A EPHA2 CTPS1 PLCE1 FIS1 RET TNNT2 GPX3 MAN2A1 SRRT AK1 CDC34 MATN2 SLC7A1 TFF1 MET IMPA2 RBPMS CDC20 MEOX2 PNN CA3 KLC1 AKR1B10 PIM1
CD34 PSCA ITSN2 OXTR TTC39A SPRY4 RRBP1 UPF1 CUX1 KCNJ15 PLAAT3 KANK1 HNRNPAB CLSTN2 DNAJC2 MGLL PRMT1 GPC3 SCEL CTSE ACTA1 PNISR TLE4 IRAK1 YTHDC1
S100A11 TIMM13 TCERG1 GOLGA4 ANXA3 UBE2S ACIN1 PTCH1 NAPA ABCC3 KLK11 TMEM255A CD320 LONP1 BMP2 ROR1 TNNC1 ELP1 TMEM147 EHBP1 ATP6AP1 PTBP1 NISCH HACD1 ACTC1
RPL10 KANK2 BAG1 CTSL AMDHD2 FAM120A GRB14 ACADVL CAP2 CDK11A PLCB3 TRRAP PITX1 DAPK1 ZNF185 SERPINB3 TFF2 PPFIA1 PDZK1 JAK1 HK2 UBR4 USP47 SULT1C2 LIPG
PDZK1IP1 SPRED2 BST2 SERPINB4 HSPA1A DNAJB6 IGFBP6 IVL PSMD2 EIF4G3 SERPINB2 SH3BGRL3 CNPY3 MTA1 SRSF5 NKTR SLTM PLXND1 IFITM3 PGGHG KRT16 HNRNPA1 NCOR2 SERPINB1 ANGPTL4
LGALS3BP CCNL1 ERBB3 CDV3 VLDLR RALBP1 LARP4B FHL1 MYOF TAF10 XPO7 FBN2 CHI3L1 CLTB CDA TRIO L1CAM ALDH3A1 TACC3 RFTN1 MBP

Down-regulated or lower (238):
ACTA2, ADH5, ADIRF, ADO, ALCAM, ALOX5, ANXA1, AP3S1, ARHGAP15, ARL4A, ARNT2, ATP2B1, ATP8B1, ATXN1, BAMBI, BCL2A1, BGN, BIK, BPHL, C4BPA, CADM1, CAMK2N1, CCDC85B, CCL13, CCL4,
CD48, CD52, CD69, CD83, CD86, CDKN1B, CEMIP, CHN1, CHN2, CHST1, CLDN3, CLDN8, CLEC2B, CLEC7A, CLU, COL10A1, COMMD8, COX7B, COXFA4, CPA3, CPE, CPOX, CRELD2, CRYM, CSTA,
CTBS, CTSK, CTSS, CXADR, CYP1B1, CYP4B1, CYTIP, DAXX, DCN, DCXR, DEFA5, DKK3, DMBT1, DNAJB9, DNAJC12, DNAJC15, DNAJC6, DNASE1L3, DOCK4, DYNC1I1, EAF2, EEF1E1, ELF3, ENTPD1, EPCAM,
EVI2A, F2R, FASTKD3, FCGR2B, FEZ1, FKBP1B, FNTA, FRZB, FSCN1, GCA, GGH, GIMAP6, GJA1, GNG4, GOLT1B, GPM6A, GPM6B, GPR65, GPX2, GRB7, GREM1, GSTM3, GTF2H5, HAT1, HDAC9,
HERPUD1, HNMT, HOXD1, HS2ST1, HSD17B6, HSPA13, HTRA1, ICA1, IFI6, IFT25, IGFBP2, IL1R1, ITGB3BP, JAG1, JCHAIN, KLRB1, KRT19, KRT5, KYNU, LAMP3, LMO4, LPAR6, LRRC37A3, LSM5, LXN,
LY75, LY96, LYPLA1, MAF, MAGEA3, MAP2K6, MARCKS, MCTP1, METTL5, MICAL2, MLF1, MMD, MMP12, MMP7, MNAT1, MRPL13, MS4A1, MT1E, MT1F, MUC16, NCF2, NDUFB5, NFAT5, NIPSNAP2, NME5,
NR2F1, NSL1, NTRK2, OAT, PCLO, PCP4, PDE2A, PDE4B, PDP1, PEG3, PEX2, PFDN4, PHF20, PID1, PIP, PLA2G4A, PLAU, PLEKHF2, PLGRKT, PPOX, PPP3CA, PRDX4, PRKACB, PRKAR2B, PRPS2,
PRSS21, PTGS2, PTPRO, RAMP1, RAPGEF5, RARRES1, RASL11B, RBM3, RCN2, REL, RGCC, RGS10, RNASE1, RNASE6, RNF144A, RPA3, RPS6KA2, RUBCNL, SAMSN1, SAP30, SAT1, SERHL2, SERPINF1, SERPINI1, SFN,
SFRP4, SGPP1, SKAP2, SLC15A2, SLC25A14, SLC39A8, SNAI2, SNRPG, SNX10, SOCS2, SPON1, SRGN, ST6GALNAC5, STEAP1, SYT1, TCF7, TFDP2, THBS1, THY1, TMC5, TMEM106B, TMEM14B, TMEM158, TMEM47, TMEM50B,
TMSB15A, TOB1, TUBB2A, TXNDC9, VDR, VSNL1, VTCN1, WFDC1, ZCCHC10, ZNF124, ZNF264, ZNF652, ZNHIT3

Set: BRD1
